Barrett's esophagus DOID-9206 human GSE13083 sample 917
Homo sapiens, Enrichr library Disease Perturbations from GEO

Study: GSE13083
Set type: genes differentially expressed in disease samples or models against controls
Resource: http://www.ncbi.nlm.nih.gov/geo/

Up-regulated or higher (354):
A2M, AADAC, ABCC3, ABCG2, ABHD14A, ABHD2, ACE2, ACKR4, ACSL5, ACTG2, ADH1C, ADH6, ADRA2A, AGR2, AKR1B10, AKR1C3, AKR7A3, ALCAM, ALDH1A1, ALDOB, ANG, ANKMY2, ANKRD40CL, ANO1, ANPEP,
ANXA10, ANXA13, ANXA4, AOC1, AP2B1, APOL1, APP, ARL14, ARMCX3, ARPC1B, ASAP2, ASL, ATP2A3, ATP2B1, ATP2C2, ATP7B, BACE2, BCAS1, BCL2L14, BHLHE41, BMP2, BTBD3, BTNL3, C1orf115, C1S,
CA2, CALML4, CAPN9, CASP7, CCDC68, CCL15-CCL14, CD302, CDC25B, CDH17, CDHR2, CDHR5, CDR2, CEMIP2, CHP2, CHST5, CLDN18, CLDN3, CLU, COL1A2, COL3A1, COL4A2, COL6A3, COTL1, CPD, CPS1,
CTSE, CTSS, CYAT1, CYBA, DAP, DAZ3, DCN, DDAH1, DDC, DDX60, DHRS11, DMBT1, DNAJC10, DNAJC15, DPP4, DPYSL2, DSG2, DTX4, ECT2, EDEM3, ELAPOR1, EML4, ENAH, ENTPD5, ENTPD6,
EPB41L4B, EPCAM, EPS8, EPS8L3, ETNK1, F2RL1, F3, F5, FA2H, FABP1, FAM13A, FAM171A1, FAT1, FBP1, FCGBP, FCGRT, FHL2, FILIP1L, FKBP11, FKBP1B, FMO5, FMOD, FNDC3B, FUCA1, FUT4,
FUT8, FZD5, GALC, GALNT6, GALNT7, GATA6, GCNT3, GFPT1, GGT1, GIPC2, GJB1, GKN1, GLB1, GLRX, GMDS, GOLM1, GPA33, GPRC5A, GPX2, GUCY2C, GUSB, HACD3, HEPH, HEXB, HGD,
HMGCS2, HOXC10, HSD17B11, HSD17B2, HYAL1, ID2, IGF2BP2, IGFBP4, IGHG2, IGKC, IGLC7, IGLV1-44, IGLV2-23, IL1R2, IQGAP2, IRF8, ISG15, ITFG1, ITGA6, ITPRID2, JCHAIN, JOSD1, KBTBD11, KCNK5, KCTD14,
KDELR3, KIF3B, KRT18, KRT20, KRT8, LACTB2, LAMA3, LAMB1, LEFTY1, LGALS1, LGALS3BP, LGALS4, LIMA1, LIPF, LOC652493, LRRC31, LTF, LUM, LXN, LY75, LYN, LYZ, MAN1A1, MARCKSL1, MATN2,
MDK, MEP1A, MGAT4B, MIA, MICAL2, MISP, MLEC, MLPH, MMP15, MPC2, MSLN, MSMB, MST1R, MT1M, MUC13, MUC2, MUC5AC, MUC6, MVP, MYO1A, MYO5C, NANS, NAT1, NAT2, NECTIN3,
NEDD9, NQO1, NR3C2, NT5E, ODC1, OLFM4, OTC, PADI2, PAPSS2, PBLD, PCK1, PDIA4, PDIA5, PDZK1, PGA3, PGC, PGCKA1, PHYH, PIGR, PIP5K1B, PLA2G10, PLA2G2A, PLAAT3, PLAAT4, PLAC8,
PLEK2, PLOD3, PLPP1, PLPP2, PLS1, POSTN, POU2AF1, PPARG, PRKACB, PROM1, PRR15L, PRSS23, PTGER4, PTPRH, PTPRK, PXMP2, PYGB, RAB20, RARRES1, RCN1, RETREG1, RGS2, RGS5, RHOB, RHOC,
RNASE1, RNASE4, RNASET2, RNF128, RPS27L, RPS6KA1, RRAS, SEL1L3, SELENBP1, SEPHS2, SERPINA1, SH3BP4, SI, SLC12A2, SLC16A1, SLC1A1, SLC20A1, SLC26A3, SLC27A2, SLC28A2, SLC2A10, SLC35A1, SLC35A3, SLC39A14, SLC3A1,
SLC44A4, SLC46A3, SLC4A4, SLC67A1, SLC6A14, SLC6A20, SLC7A9, SLC9A1, SMCO4, SOSTDC1, SOX9, SPINK1, SPINK4, SST, SULT1A1, SULT1A2, SULT1A4, SULT1B1, SULT1C2, SYBU, TAGLN, TCF7L2, TDP2, TENT5A, TESC,
TFF1, TFF2, TFF3, TIMP1, TM4SF20, TM4SF4, TMC5, TMEM176B, TMEM97, TNFRSF11A, TNFSF13, TNS3, TOX3, TPM1, TRPM4, TSPAN1, TSPAN12, TSPAN13, TSPAN3, TSPAN8, TXNRD1, UGT2B15, USH1C, VIL1, VILL,
VNN1, XK, YWHAH, ZG16

Down-regulated or lower (246):
CNN3, HSPB1, MALT1, TRPS1, EREG, ZNF750, SLURP1, PKP1, DNAJB1, HILPDA, RIT1, TMEM40, GM2A, CEACAM7, KLK13, LYPD3, HLA-DQB2, ALOX12, LY6D, TECR, TGM1, SLC16A6, WDR26, PELI1, YOD1,
GALNT14, AHNAK, SOWAHC, SNX16, CLDND1, SEMA4D, PALMD, RANBP9, CES1, ECM1, UPK1A, RGCC, BBOX1, RHCG, USP6NL, WDR47, PGD, ZBED2, TIAM1, MAFB, CYP4B1, BNIP3, IL18, ENDOU, KLK6,
PTN, CLCA2, NAMPT, SPRR2C, CST6, PAX9, SUSD4, COXFA4L2, CLCA4, DUOX1, HSPB8, GLUL, SERPINB13, PDZK1IP1, PPL, SLC26A2, PIM1, AHNAK2, RND3, CLIC3, MPZL2, KLK11, LMO2, TGM3, AQP3,
CRIP2, MAL, GYS2, ALDH3B2, KLK7, MARCHF5, GPR87, MXD1, MREG, RBMS1, PMAIP1, PPP1R13L, PITX1, TMPRSS11E, ERO1A, EPS8L1, GPX3, HSPA4L, MOSPD1, CITED2, DSE, MAFF, RLIG1, KRT15, SGK1,
SULT2B1, ITCH, VAV3, CYP2E1, SASH1, CHAC1, NCK1, SCEL, EPS8L2, DUSP14, ELOVL4, ALDH1A3, GPNMB, BHLHE40, CLEC7A, ZNF365, TMPRSS11D, LGALS7B, ZDHHC13, YAP1, ULBP2, TRIM13, IL36RN, PRRG4, PTPN13,
DPYD, ADH7, CRYAB, PYGL, HCAR3, DSG3, ARL4C, EMP1, KRT1, MAB21L4, CDA, IVL, TTC9, SAMD9, TIMP2, DKK1, BMAL2, KRT23, SLC61A1, TSPAN6, HLA-DQA1, DIO2, S100A12, CRISP3, VAT1,
PLEKHF1, TUFT1, KAT2B, C1orf116, DSG1, ESPL1, ADGRF1, CCNG2, RASGRP1, ZNF185, PRKCH, EPHX3, PDZD2, CLIP1, MICALL1, RRAGD, UPP1, PIR, ZNHIT6, CWH43, FZD10, TM7SF2, ANXA9, CRCT1, BEX4,
IL36A, RAB31, FCER1A, DSC3, PPP1R3C, UBE2G1, CEP15, ABLIM3, DUSP5, TUBB6, WNT5A, KLK12, GNA15, HOPX, CSRP2, GCHFR, SCNN1B, EPHA2, PAK6, EHD3, SLC39A2, BICD2, DNASE1L3, PHACTR4, ACP3,
JMJD7, EVPL, HERC6, FGFBP1, CLEC2B, EFS, PLP2, SERTAD2, NOD2, KLK8, HSPA2, PDLIM2, FLG, SERPINB2, ALDH3A1, ATP10D, RAB38, CXCR2, CBR3, SLC24A3, EPB41L3, FMO2, ADM, OGFRL1, KRT24,
LPAR6, LY6G6C, ANXA8, ADIRF, ZNF426, ZNF430, CLDN17, VSNL1, VLDLR, TRIM29, PHLDA1, TRIP10, NAGK, CRABP2, TMOD3, NMRK1, MAF, RORA, RNF141, BPGM, TPD52L1
